Organism: Homo sapiens
Source: MSigDB 2026.2.Hs, computational perturbation signatures

Members (40):
- ANKRD13A (ankyrin repeat domain 13A)
- ATP13A4 (ATPase 13A4)
- BCL2 (BCL2 apoptosis regulator)
- BLK (BLK proto-oncogene, Src family tyrosine kinase)
- CD27 (CD27 molecule)
- CELF6 (CUGBP Elav-like family member 6)
- EBF1 (EBF transcription factor 1)
- EDEM1 (ER degradation enhancing alpha-mannosidase like protein 1)
- EVI2B (ecotropic viral integration site 2B)
- FCMR (Fc mu receptor)
- FCRLA (Fc receptor like A)
- FERMT3 (FERM domain containing kindlin 3)
- FKBP11 (FKBP prolyl isomerase 11)
- GCSAM (germinal center associated signaling and motility)
- HLA-DPB1 (major histocompatibility complex, class II, DP beta 1)
- IL16 (interleukin 16)
- IRF4 (interferon regulatory factor 4)
- JCHAIN (joining chain of multimeric IgA and IgM)
- KLHL6 (kelch like family member 6)
- LCP1 (lymphocyte cytosolic protein 1)
- LDLRAD4 (low density lipoprotein receptor class A domain containing 4)
- LEF1 (lymphoid enhancer binding factor 1)
- NOTCH4 (notch receptor 4)
- PHACTR1 (phosphatase and actin regulator 1)
- PIK3CD (phosphatidylinositol-4,5-bisphosphate 3-kinase catalytic subunit delta)
- POU2AF1 (POU class 2 homeobox associating factor 1)
- PPM1K (protein phosphatase, Mg2+/Mn2+ dependent 1K)
- PPP3CC (protein phosphatase 3 catalytic subunit gamma)
- RFTN1 (raftlin, lipid raft linker 1)
- SMARCA2 (SWI/SNF related BAF chromatin remodeling complex subunit ATPase 2)
- SNX22 (sorting nexin 22)
- SP140 (SP140 nuclear body protein)
- SYNE3 (spectrin repeat containing nuclear envelope family member 3)
- SYVN1 (synoviolin 1)
- TIFA (TRAF interacting protein with forkhead associated domain)
- TNFRSF17 (TNF receptor superfamily member 17)
- TREX1 (three prime repair exonuclease 1)
- ZHX2 (zinc fingers and homeoboxes 2)
- ZNF22 (zinc finger protein 22)
- ZNF439 (zinc finger protein 439)

Gene list: GENES_CORRELATED_WITH_SYK_DEPENDENCY
Genes correlated with the sensitivity to CRISPR knockdown of gene SYK. The procedure to generate this gene set is as follows: we began by generating a CRISPR sensitivity vector using the negative relative cell viability readouts from the DepMap CRISPR screen (release 25Q3, Broad Institute) for gene SYK. We aligned this dependency data with DepMap global mRNA expression data (CCLE mRNA, release 25Q3), retaining only the 1,106 cell lines present in both datasets. The overlapping samples were randomly partitioned into a Training Set (66%) and a Test Set (34%). Using an information-theoretic association metric, we quantified the association between the CRISPR dependency target and the mRNA expression of every gene in the training set. This process ranked genes based on how closely their expression aligned with the specific gene SYK CRISPR dependency. Subsequently, we performed a gene set optimization procedure. Using varying numbers of the top-ranked genes we constructed candidate gene signatures. We then computed the association of their ssGSEA-derived enrichment scores against the CRISPR target, and identified the gene set size that maximized the association score in the training data. This procedure defined the final genetic perturbation-based gene set for gene SYK. Finally, we validated the gene set against the target in the test set to ensure it exceeded a minimum association threshold (0.20).
